Paclitaxel_NCI-H1573
Homo sapiens, Harmonizome dataset Tahoe Therapeutics Tahoe 100M Perturbation Atlas

Paclitaxel perturbation in NCI-H1573 cell line (Tahoe Therapeutics)

Set type: drug perturbation
Association: gene-drug perturbation associations by differential expression of gene following drug perturbation
Measurement: gene expression by RNA-seq

Increased expression (100):
HSP90B1, PHLDA1, DNAJC3, AGO2, PM20D1, SPAG9, TOP1, MCTP1, USP34, RICTOR, MCL1, PCBP2, MKI67, BRD2, EEF2, PABPC1, HIVEP2, SEMA3C, VMP1, PDIA3, HYOU1, CANX, SLTM, SMG1, NPTN,
TMEM165, FAT1, FTH1, RABGEF1, CXCL8, CCNL1, DOCK5, GOLGA4, NAMPT, LRP12, CYP24A1, PRRC2C, SEC31A, NSUN6, PKM, BRWD1, TRIP12, RAB7A, PPFIA1, LANCL2, FNIP1, RAB1A, DSCAM, P4HB, ANKHD1,
HSPA8, CPE, ELL2, ASH1L, KMT2E, TJP1, GSK3B, TUBB4B, HSPA9, TXNRD1, TUBA1C, PPP6R3, CAMTA1, ATP2B1, AKAP9, AP1G1, HNRNPC, PUM2, YTHDC1, BLZF1, KDM6A, PAPOLA, RUNX1, SRRM2, NGLY1,
RBM39, EXT1, CPEB2, RTN4, ARID4B, ANXA5, UBA6, XRRA1, UBE2D3, ATP1B3, SLC35F5, COPA, RNF145, EXOC6B, CD163L1, POTEF, SRP54, LGALS12, CNOT1, RBPJ, SPCS2, PDIA6, EEF1A1, EIF1, LUC7L3

Decreased expression (100):
ASPH, LMO7, THSD4, EGFR, ERO1A, AHNAK, CD55, GAPDH, CAV1, LAMC2, ATP1B1, S100A10, CEACAM5, H1-0, CEACAM6, MYOF, SEMA4B, GRAMD1B, EFNA5, MYO1E, TMSB10, PTPRM, ZMYND8, BZW1, CP,
AGAP1, LOC112694756, LPP, OSMR, AHNAK2, AKAP12, LDHA, RNF213, MYO1D, SLC38A1, DSG2, GM2A, KRT18, ANKRD12, DSPP, SCEL, ANXA2, LAMB3, TMTC2, ACTG1, INTS6, MCU, TANC2, MTHFD1L, FLNB,
FOXP1, IFI6, TNS3, USP53, RPL34, SHANK2, RPS24, PDLIM5, KLF5, CUX1, PSD3, NRIP1, MAML2, MYL12A, KRT7, IGFBP5, PATJ, LRP1B, CMIP, LIMCH1, ANXA1, PTPRJ, FOS, MACF1, NCOA7,
FAM107B, IGF1R, HLA-B, TRIO, APP, PACS1, ADGRF1, ABCC3, S100A6, GNAS, AGR2, HERC4, SMAD3, PYGL, SBF2, ARHGEF38, MAML3, AGPAT4, BAIAP2L1, GNB1, ZNF185, EHBP1, TRIM56, MBOAT2, ITGA6
